LJP006 HS578T 24H-alvocidib-3.33
Homo sapiens, Enrichr library LINCS L1000 Chem Pert

Set type: genes differentially expressed after treatment with a drug or compound
Resource: https://clue.io/

Up-regulated or higher (176):
PRKAR2B, ITM2C, TRBC1, FABP4, PLIN1, PLEKHB1, SRD5A1, CTSV, ADIPOQ, MAOA, FOS, STXBP2, NIBAN1, PLLP, CCL8, CXADR, XIST, CD46, CAMP, LAMP3, GUCY1A1, PAK6, FCGR3B, CILP, COL11A1,
NR4A1, BLNK, CLEC7A, ADI1, KRT8, SFRP4, RAB25, IL1B, PLAT, ID3, TCF21, MXRA7, GPC3, PDE9A, ROBO1, RBP4, RRAGD, PGGHG, SCNN1A, CEACAM6, RBP1, RNF130, PSMF1, MFAP5, FGFR3,
CREB1, IL1R1, TYROBP, ADIRF, AMFR, CPE, TGFB1, C5AR1, SRSF6, KIF5C, MYH10, CFD, ATF3, MBP, GPM6A, RARRES2, MFAP3L, PDZD2, AQP9, NCF2, ALDH5A1, WFDC2, LGALS3BP, SLIT2, CD4,
SH3BGRL, MMP9, ALDH1A3, GNAI1, NR4A2, HLA-DPA1, TSPAN7, GALNT6, CD9, FRY, IL7R, HGF, ERBB4, GPM6B, PLA2G2A, CD2, EGFL6, TFAP2B, LCN2, GUK1, PLPPR4, SOX17, SERPINF1, STAP2, FHL1,
MUC16, CYP2J2, TNFSF10, IDS, DENND1B, PDE2A, MFAP4, SORL1, F11R, SPON1, ABCC4, FAM107A, EGR2, IL13RA2, PLBD1, CD8A, SYNGR2, DPT, FPR3, IFITM1, TPD52, HS2ST1, CCL4, F13A1, FEZ2,
CD84, ME1, EPHX1, WASF1, PLVAP, TIMP3, FBLN1, REC8, EGR1, CSRP2, FOSB, KRT19, HMGN5, GUCY1B1, P4HA1, EIF5A, PTGDS, LTBP1, FOLR1, FZD5, AQP1, AOC3, CADM1, EXPH5, C7,
SHANK2, MAN1A1, CDH1, EFEMP1, KRT18, DHRS2, VTCN1, CYBB, GFOD1, COL14A1, PCOLCE2, MXRA5, IDO1, ASPN, GALNT3, VSIG4, COL4A5, FGL2, SERPINA1, LGMN, PRKCI, G0S2, ADH1B, IFIT1, GPX3,
FMO2

Down-regulated or lower (83):
- TIPARP (TCDD inducible poly(ADP-ribose) polymerase)
- ALDH1A1 (aldehyde dehydrogenase 1 family member A1)
- SRGN (serglycin)
- TCN1 (transcobalamin 1)
- XBP1 (X-box binding protein 1)
- HMOX1 (heme oxygenase 1)
- DNAJB1 (DnaJ heat shock protein family (Hsp40) member B1)
- PLK1 (polo like kinase 1)
- LASP1 (LIM and SH3 protein 1)
- TRAPPC3 (trafficking protein particle complex subunit 3)
- PHLDA1 (pleckstrin homology like domain family A member 1)
- CA12 (carbonic anhydrase 12)
- NEB (nebulin)
- KDM5D (lysine demethylase 5D)
- GCLM (glutamate-cysteine ligase modifier subunit)
- KIF20A (kinesin family member 20A)
- POU2AF1 (POU class 2 homeobox associating factor 1)
- AKR1B10 (aldo-keto reductase family 1 member B10)
- RPS4Y1 (ribosomal protein S4 Y-linked 1)
- KDM3A (lysine demethylase 3A)
- DUSP22 (dual specificity phosphatase 22)
- MIA (MIA SH3 domain containing)
- USP22 (ubiquitin specific peptidase 22)
- KLHL41 (kelch like family member 41)
- CLTA (clathrin light chain A)
- MAPKAPK2 (MAPK activated protein kinase 2)
- USP1 (ubiquitin specific peptidase 1)
- ARHGEF2 (Rho/Rac guanine nucleotide exchange factor 2)
- MYBPC1 (myosin binding protein C1)
- GRB10 (growth factor receptor bound protein 10)
- TXLNA (taxilin alpha)
- DDX39A (DExD-box helicase 39A)
- TNFRSF11B (TNF receptor superfamily member 11b)
- MARCKSL1 (MARCKS like 1)
- RFTN1 (raftlin, lipid raft linker 1)
- PDE4B (phosphodiesterase 4B)
- BLVRA (biliverdin reductase A)
- TRAM2 (translocation associated membrane protein 2)
- ACTA1 (actin alpha 1, skeletal muscle)
- HSPA8 (heat shock protein family A (Hsp70) member 8)
- MYO10 (myosin X)
- TXNRD1 (thioredoxin reductase 1)
- SMAD3 (SMAD family member 3)
- SERPINB2 (serpin family B member 2)
- SLC16A3 (solute carrier family 16 member 3)
- BIN1 (bridging integrator 1)
- TYMS (thymidylate synthetase)
- KRT6B (keratin 6B)
- MAFF (MAF bZIP transcription factor F)
- CDC20 (cell division cycle 20)
- CTSE (cathepsin E)
- FYN (FYN proto-oncogene, Src family tyrosine kinase)
- BLCAP (BLCAP apoptosis inducing factor)
- UBE2C (ubiquitin conjugating enzyme E2 C)
- DDX3Y (DEAD-box helicase 3 Y-linked)
- RASA1 (RAS p21 protein activator 1)
- NRN1 (neuritin 1)
- TM4SF1 (transmembrane 4 L six family member 1)
- GLOD4 (glyoxalase domain containing 4)
- YTHDF1 (YTH N6-methyladenosine RNA binding protein F1)
- CCNA2 (cyclin A2)
- GABRP (gamma-aminobutyric acid type A receptor subunit pi)
- FOSL1 (FOS like 1, AP-1 transcription factor subunit)
- PACSIN2 (protein kinase C and casein kinase substrate in neurons 2)
- FZD7 (frizzled class receptor 7)
- IGKC (immunoglobulin kappa constant)
- UBR4 (ubiquitin protein ligase E3 component n-recognin 4)
- SCAND1 (SCAN domain containing 1)
- NUP62 (nucleoporin 62)
- PTX3 (pentraxin 3)
- PCNA (proliferating cell nuclear antigen)
- HOXC6 (homeobox C6)
- IRS2 (insulin receptor substrate 2)
- DDIT4 (DNA damage inducible transcript 4)
- BTG1 (BTG anti-proliferation factor 1)
- TFF1 (trefoil factor 1)
- EPS8 (EGFR pathway substrate 8, signaling adaptor)
- TSPYL5 (TSPY like 5)
- PLIN2 (perilipin 2)
- BNIP3 (BCL2 interacting protein 3)
- DUOX2 (dual oxidase 2)
- CD24 (CD24 molecule)
- JAK1 (Janus kinase 1)
